Organism: Homo sapiens
Source: Harmonizome dataset NIBR DRUG-seq U2OS MoA Box Gene Expression Profiles
Set type: drug perturbation
Association: gene-drug perturbation associations by differential expression of gene following drug perturbation
Measurement: gene expression by RNA-seq

Increased expression (24):
RPL31, ANXA2, FAU, RPS17, COX7C, LGALS1, PSME1, TMSB10, RPL13A, LSM7, UBA52, PPDPF, ATP5MF, NDUFS5, RPLP1, RPL19, TMA7, RPL35A, RPS7, POLR2J, NDUFB6, PSMB7, POLR2L, NDUFB11

Decreased expression (6):
- SLC9D1 (solute carrier family 9 member D1)
- COPG1 (coat protein complex I subunit gamma 1)
- UBAP2 (ubiquitin associated protein 2)
- LAMB3 (laminin subunit beta 3)
- DHX16 (DEAH-box helicase 16)
- GMPPA (GDP-mannose pyrophosphorylase A)

Gene set: BD-47-DS20_0.01uM
Dose=0.01uM, Cgs 22652, Thromboxane Synthase Inhibitors;Prostanoid TP Antagonists targeting TBXA2R, TBXAS1 (Novartis, 131717)
Link: https://pubchem.ncbi.nlm.nih.gov/compound/131717
